Cediranib
Homo sapiens, Enrichr library LINCS L1000 Chem Pert Consensus Sigs

Set type: genes differentially expressed after treatment with a drug or compound
Resource: https://maayanlab.cloud/sigcom-lincs/#/Download

Up-regulated or higher (246):
AACS, ABCB6, ACAT2, ADIPOQ, AGR2, AHNAK2, AKR1B10, AKR1C1, AKR1C2, AKR1C3, ALDH1A1, ALDH3A1, ALDH3B1, ALDOC, AMDHD2, ANXA9, APOD, ARHGEF3, ARMCX1, ASS1, ATP6V0D1, ATP6V0E1, BAD, BEX4, BLVRB,
BTG2, CA12, CAPN1, CARHSP1, CCN5, CCNG2, CDH1, CDKN1B, CEACAM6, CES1, CETN2, CFB, CFD, CHRDL1, CITED2, CLCA2, CLN3, COBLL1, CRABP2, CRCT1, CRIP1, CRYAB, CSTA, CSTB, CTSA,
CTSK, CYP1B1, CYP4B1, CYP51A1, DBI, DCLK1, DCN, DEFB1, DEGS1, DES, DHCR24, DHCR7, DIPK1A, EBP, ECM1, EEIG1, EIF2AK3, ELOVL6, EML1, EPCAM, EPHX1, ERG28, ERP29, FABP3, FADS1,
FADS2, FAM117A, FBLN1, FBXO11, FDFT1, FDPS, FGG, FLNA, FOLR1, FTH1, FXYD3, G6PD, GALNT3, GGPS1, GM2A, GNAI1, GPER1, GPNMB, GPX3, GPX4, GRN, GSTA4, GSTP1, GSTT1, HACD1,
HERC6, HMGCR, HMGCS1, HMGN3, HMOX1, HSD17B14, HSD17B7, HSPA2, HSPB1, IDH1, IDI1, IFI44L, IFI6, IFIH1, IFIT1, IFITM1, IGFBP2, IGFBP6, IL1RN, INSIG1, ISG15, JCHAIN, JUND, JUP, KLK11,
KLK5, KRT14, KRT15, KRT19, LDLR, LEPR, LMOD1, LPAR6, LSS, LTF, LUM, MAFB, MAGED1, MATN2, MDK, ME1, MFAP4, MFAP5, MGP, MGST3, MLLT11, MMRN1, MSLN, MSMO1, MSRB2,
MUC1, MVD, MX1, NDUFA6, NEU1, NHERF1, NMU, NPC2, NQO1, NR2F1, NSDHL, NUPR1, OGN, OPN3, OPTN, ORAI3, OSBPL1A, OSR2, PCP4, PDCD4, PEG10, PENK, PER3, PEX11A, PGD,
PHYH, PIP, PIR, PLAAT3, PLAAT4, POR, PPL, PRSS21, PRSS8, PSAP, PSCA, PTGES, QPRT, RAB9A, RABAC1, RBM34, RBM47, RBPMS, RBX1, RIT1, RNF103, RNF167, RRAGC, RTN3, S100A14,
S100A7, S100A8, SC5D, SCD, SCGB2A1, SCGB2A2, SCNN1A, SCPEP1, SERF2, SERPINB2, SLC25A1, SLC2A3, SLC2A6, SLC6A8, SLPI, SMPDL3A, SPINT2, SQLE, SQSTM1, SRD5A1, SREBF2, SSBP2, SSR4, TACSTD2, TFDP2,
TGFBR3, TGM1, TM7SF2, TMEM135, TMEM41B, TMEM97, TMT1A, TOB1, TPD52L1, TRAPPC3, TRIM16, TSC22D3, TST, TUBA1A, TUBA4A, UQCR10, USP18, VAMP8, VAT1, WFDC1, YPEL5

Down-regulated or lower (246):
FOSL1, A2M, CTPS1, HMGA1, PMEPA1, NRGN, TMEM158, ODC1, FKBP11, NT5E, SPP1, MYO1B, CXCL8, PRMT5, LMAN1, SERPIND1, TGFBI, HOXB7, CLIC5, SHROOM2, LY75, PLS3, ADGRF5, PPRC1, ZEB1,
EBNA1BP2, RAPGEF2, SLC4A4, SLC25A32, ITM2C, GAL, PSAT1, EGFR, FAM3C, CCN2, RGS5, HMGA2, SPEN, S100A2, SMURF2, POLR3D, SLC26A2, MCL1, MCCC2, ARAP2, PSD3, UCK2, DACT1, IL11, RAPGEF5,
RCAN1, TNFRSF21, MICAL2, CDC20, PIPOX, EGR3, HSPD1, MAGEA4, RUFY2, NR3C1, THY1, CD320, MYC, ENPP1, DDX21, ANKRD28, INHBA, ITGB5, ADAM19, NFAT5, ENPEP, PWP1, SNX10, SPATS2L, MYBL1,
HSPA8, STK17A, MDN1, UBR7, BYSL, LRRFIP1, IMPDH2, ETS2, DUSP6, PLXNC1, PLAU, RGS2, SPRED2, COL3A1, SPRY4, MET, ZNF22, STX1A, GALNT10, SDC2, SPARCL1, MMP9, PBK, PCK1, KRT18,
ALDH1A3, AMIGO2, ENC1, ZBTB20, NNMT, RUBCNL, TLR4, DAXX, FNDC3A, NOC3L, C4BPA, RGS4, CXCL2, CPVL, NETO2, CCDC86, HRG, AIM2, FNDC3B, SPRY2, EPHA2, SLC39A14, ZBTB38, PTDSS1, XPO7,
FN1, MT1E, AXL, MFAP2, MAPKAPK2, SORL1, CYP2C8, IGFBP1, LIF, POLR3G, GZMB, CDCA4, PGAM1, SPOCK1, TNC, DLC1, PHLDA1, BAG2, SLC20A1, GZMA, ABCE1, MAGEA3, LGR5, SLC6A1, GEM,
ERAP1, IL7R, GSTO1, DDX10, MSANTD2, GPR37, CCT2, ADORA2B, PLAT, SRM, SERPINE1, BCAT1, DNAJA3, CHORDC1, MT1F, OTUD4, F2RL1, PCDH17, TSEN2, TAF1D, ITPR3, ANXA5, HEY1, UTP14A, NOLC1,
AKAP12, SACS, NBPF10, FABP1, NPM1, SMYD2, FHL2, NLE1, DOCK4, FABP5, RUVBL2, GART, BCAR3, PUS7, PUM3, IL2RB, FOXD1, GRIA2, SRPX2, REXO2, TRMT13, TSPAN5, MRTO4, NBN, PLOD2,
ELL2, HOMER1, CXCL1, SYNJ2, PAXBP1, CA2, BGN, PLAUR, SRGN, POSTN, PRKD3, MAGEA6, GLIPR1, ITGA10, ZNF586, CCN1, FCGR3B, BOP1, COL6A1, EGR1, SH2B3, C9, P2RX5, ADGRE5, DST,
NOC2L, SERPINA3, RUVBL1, LOXL2, GNL3, EIF5A, UAP1, LAMB1, GZMH, SATB2, EPHB2, IER3, COL4A1, CNN3, ITGA3, SERPINA1, IGFBP3, ELK3, STC1, POLR1E, HOXB6
